Organism: Homo sapiens
Source: CM4AI KOLF21J CRISPRi Gene Perturbation Atlas, Harmonizome

Up-regulated genes (240):
ABCB11 ABCC11 ABCC9 ABCD1 ACKR2 ACOX2 ACSM4 ACTR3C ADAM28 ADGB AKR7L ALDH3A1 ANGPTL8 ANKRD2 ANKRD55 APOD AQP6 AQP8 ARL14EPL ARL5C ARX ATP1B3 ATRAID BANF2 BCL2A1
BDH2 BECN2 BEND2 BLNK BTBD16 C3orf49 C3orf80 C5orf46 CA5A CCDC166 CCIN CCNI2 CD14 CD8A CDH24 CEND1 CERKL CFAP157 CFAP45 CHORDC1 CHST5 CLBA1 CLCN2 CLDN22 CLEC17A
CLEC4D COL19A1 COL6A5 COPZ2 CPA5 CRHBP CSTL1 CXCR2 CXCR6 CYTH4 DAPK3 DAPP1 DBX2 DEFB136 DENND4C DGKE DUOX2 DYDC1 ECE2 EDA EHF EIF2A ELOVL3 EMC10 EP400
EPO ESRRG FAIM2 FCGR2B FGF16 FKBP1C FMOD FPR1 FPR2 GBE1 GBP3 GCM2 GCSH GDF3 GDPD1 GFI1 GLYAT GOLGA8K GPD1 GPR174 GPRASP3 GSTT4 GUCY2F H1-2 H4C15
HES7 HSPB9 ICAM2 IFNGR1 IKBKG IL16 IPO5 ITPR1 JPT1 KAT2A KCNJ10 KCNJ11 KCNN4 KHK KIAA1755 KISS1 KRT14 KRT7 KRT72 LGALS4 LOX LY6G6D LYVE1 MAP3K7CL MBD3L3
MC5R MEGF10 MEIOSIN MESP2 MEX3D MIXL1 MRLN MROH5 MS4A8 MT1E MTMR11 MUC13 MYLK2 NCOA7 NET1 NHLRC4 NOG NPIPB8 NPR3 NR1H4 NT5DC4 NTSR2 NUTM1 OGFOD3 OIT3
ONECUT3 OR11G2 OR8J1 OTOS PAH PAPOLA PCDHA7 PCDHGB4 PDILT PENK PEX2 PGM5 PHIP PI16 PITPNM3 PLEK PLPP4 PNLIPRP3 PPA1 PPP3R2 PRPH PRSS41 PRSS54 PTH1R RAP2B
RBFA RIDA RNF17 RNF225 ROBO2 SAP30 SAYSD1 SCGB1A1 SCGB3A1 SCIN SDR9C7 SEMG1 SHD SHISAL1 SKOR1 SLC26A1 SLC32A1 SLC6A17 SLFN11 SMU1 SPRR2F STAP1 STAT5B STK39 STRC
SYNPO2L TAS2R13 TAT TBC1D2 TGM4 TIGD3 TLCD2 TLR1 TMEM156 TMEM255A TMEM275 TMEM45B TMEM52B TNFSF13B TNFSF15 TPI1 TRIM31 TRIOBP TRIP11 TRPC7 TRPV3 TSEN54 TSPAN32 TTC24 UBXN2B
UCP1 UCP3 ULBP1 UNC13C UTS2R VEGFA VWA7 WASF2 WDR5B ZFHX2 ZIC4 ZNF10 ZNF132 ZNF839 ZPBP

Silenced gene: RNF26
